Organism: Homo sapiens
Source: Harmonizome dataset CM4AI KOLF21J CRISPRi Gene Perturbation Atlas
Set type: gene perturbation
Association: gene-gene perturbation associations by differential expression of gene A following perturbation of gene B
Measurement: gene expression by RNA-seq

Increased expression (220):
PDE6A CASP4 ECEL1 SLC25A41 CCDC61 TMEM171 FN3KRP GJB1 SHC2 LARS2 AFAP1 TOMM20L HORMAD2 MBLAC1 SLC6A4 MAP3K7CL GPR52 DUXB NPPB IZUMO3 PLIN1 ZNF662 PDYN MILR1 LRRC56
HBA1 PDE7B CRIP1 NUDT14 COL15A1 HEPHL1 LRRC61 MUC20 SLC44A4 CRYGN SLC37A2 TAS2R19 FABP12 NLRP10 C3orf22 FOLR2 IMP4 GPR20 LYNX1 ARL17A THRSP CXCL2 TRPV2 TRPV5 SLC25A20
CAPS PRRT1B OR51E2 MYZAP TFF3 BDKRB2 SMTNL1 ABCA8 PARVG SDR16C5 MROH5 CNGA4 RHCG ST6GALNAC2 AVPR1B SMIM45 TMEM272 CFAP276 CATSPERZ DNAAF8 CCN4 GPRASP3 LORICRIN DEPP1 NECTIN1
IL16 PCDHGC5 ASIC3 GOLGA6L4 PTGDR2 PANX2 CCDC13 RAB41 ACOT7 OR2A5 PVRIG TBX20 HRH4 OLAH CD79A NR1I3 PNPLA1 ALG10B RBM44 GTSF1 CCR9 NPFF C1QL3 BBS12 RSPH14
AWAT1 MYBPHL RPA4 S100Z CTAGE9 DCLK3 ERICH6B SPINK9 CDH10 TRIM50 FIBIN RASGRP3 SIAH3 C11orf96 S100A14 NACAD CCDC159 GNA15 IGFBP3 CNTF CT55 CST7 HCRT SYNE3 TCTN2
CATIP KLK7 ITGB1 CITED1 KLHDC1 KCNA5 MEIS2 ETV3L NKAIN1 CXorf58 SLC17A3 GOLGA8H CCDC177 GFY LGALS14 SLC4A1 ARL13A ZNF750 GDPD4 PLAC8 PHOX2A DND1 CDH22 SSX2IP PFN4
LRRC24 CCDC83 PRR29 LANCL3 ITIH2 CASR LOXL4 OR2H2 OXER1 CACNA2D4 ASCL5 SPINT4 RNASE6 METTL21C PODN SYTL4 TPH1 AREG GHRH APOA1 RHAG CYP7A1 STMND1 PRR15L PSORS1C1
ATP1A4 SMYD1 CPZ TBPL2 RNF224 EPX OR14A16 CARNS1 ZNF879 INTS9 IARS1 ZNF652 ARRDC3 ETFA UBOX5 TSPAN10 DNM1L RASD2 SLC35D3 SHISA8 AZIN2 LAMP2 TMEM125 PITPNM1 OCA2
GLDC DCLRE1C INSIG1 SLC1A6 NIPAL1 STN1 CALCB FANCL ATP5PO MAP3K15 NHS TM9SF4 CHIC1 WDR76 SEC61A1 DGKE HEATR6 PRKCA SNX3 GNB4

Decreased expression (92):
- PRXL2B (peroxiredoxin like 2B)
- GBGT1 (globoside alpha-1,3-N-acetylgalactosaminyltransferase 1 (FORS blood group))
- ADAMTS18 (ADAM metallopeptidase with thrombospondin type 1 motif 18)
- SF3B5 (splicing factor 3b subunit 5)
- GSTM4 (glutathione S-transferase mu 4)
- OTX1 (orthodenticle homeobox 1)
- CDHR4 (cadherin related family member 4)
- INSIG2 (insulin induced gene 2)
- GPX1 (glutathione peroxidase 1)
- CREBRF (CREB3 regulatory factor)
- C1RL (complement C1r subcomponent like)
- SMIM10L2A (small integral membrane protein 10 like 2A)
- MYOM1 (myomesin 1)
- SPTB (spectrin beta, erythrocytic)
- CCDC112 (coiled-coil domain containing 112)
- FBXO16 (F-box protein 16)
- KCTD19 (potassium channel tetramerization domain containing 19)
- NME7 (NME/NM23 family member 7)
- NAA80 (N-alpha-acetyltransferase 80, NatH catalytic subunit)
- BET1L (Bet1 golgi vesicular membrane trafficking protein like)
- SLC39A13 (solute carrier family 39 member 13)
- MSRA (methionine sulfoxide reductase A)
- ARLN (allregulin)
- SIAE (sialic acid acetylesterase)
- NADSYN1 (NAD synthetase 1)
- IFI27L1 (interferon alpha inducible protein 27 like 1)
- NYAP1 (neuronal tyrosine phosphorylated phosphoinositide-3-kinase adaptor 1)
- AMPD3 (adenosine monophosphate deaminase 3)
- ZNF540 (zinc finger protein 540)
- MROH8 (maestro heat like repeat family member 8)
- REEP4 (receptor accessory protein 4)
- TMEM263 (transmembrane protein 263)
- FAM135A (family with sequence similarity 135 member A)
- MUC4 (mucin 4, cell surface associated)
- MRPL35 (mitochondrial ribosomal protein L35)
- CBY1 (chibby 1, beta catenin antagonist)
- NSG1 (neuronal vesicle trafficking associated 1)
- CD300A (CD300a molecule)
- GYPE (glycophorin E (MNS blood group))
- DUSP9 (dual specificity phosphatase 9)
- CD38 (CD38 molecule)
- DNAJC5G (DnaJ heat shock protein family (Hsp40) member C5 gamma)
- SLC49A3 (solute carrier family 49 member 3)
- PCDHGA9 (protocadherin gamma subfamily A, 9)
- MC1R (melanocortin 1 receptor)
- SIM1 (SIM bHLH transcription factor 1)
- SLC36A2 (solute carrier family 36 member 2)
- CCDC17 (coiled-coil domain containing 17)
- TNFRSF18 (TNF receptor superfamily member 18)
- SLC26A8 (solute carrier family 26 member 8)
- RLN1 (relaxin 1)
- DGCR6 (DiGeorge syndrome critical region gene 6)
- WNK4 (WNK lysine deficient protein kinase 4)
- CHTF8 (chromosome transmission fidelity factor 8)
- PTGDS (prostaglandin D2 synthase)
- CIB1 (calcium and integrin binding 1)
- SWSAP1 (SWIM-type zinc finger 7 associated protein 1)
- F2RL2 (coagulation factor II thrombin receptor like 2)
- HSD11B1 (hydroxysteroid 11-beta dehydrogenase 1)
- CISH (cytokine inducible SH2 containing protein)
- SPEF1 (sperm flagellar and cilia associated 1)
- RGPD1 (RANBP2 like and GRIP domain containing 1)
- CATSPER4 (cation channel sperm associated 4)
- SNX16 (sorting nexin 16)
- NELFE (negative elongation factor complex member E)
- BMAL2 (basic helix-loop-helix ARNT like 2)
- TNNI3K (TNNI3 interacting kinase)
- NME8 (NME/NM23 family member 8)
- FAM133A (family with sequence similarity 133 member A)
- PIPOX (pipecolic acid and sarcosine oxidase)
- RFT1 (RFT1 glycolipid translocator homolog)
- PANX1 (pannexin 1)
- BST2 (bone marrow stromal cell antigen 2)
- POLR3G (RNA polymerase III subunit G)
- TRUB2 (TruB pseudouridine synthase family member 2)
- MRPL18 (mitochondrial ribosomal protein L18)
- TBC1D22B (TBC1 domain family member 22B)
- ZNF408 (zinc finger protein 408)
- ZNF226 (zinc finger protein 226)
- MRPL34 (mitochondrial ribosomal protein L34)
- DAB2IP (DAB2 interacting protein)
- SRSF10 (serine and arginine rich splicing factor 10)
- NDUFA9 (NADH:ubiquinone oxidoreductase subunit A9)
- TRPV4 (transient receptor potential cation channel subfamily V member 4)
- APEX1 (apurinic/apyrimidinic endodeoxyribonuclease 1)
- SBF1 (SET binding factor 1)
- GSTA4 (glutathione S-transferase alpha 4)
- FUZ (fuzzy planar cell polarity protein)
- PLAG1 (PLAG1 zinc finger)
- USP11 (ubiquitin specific peptidase 11)
- GIPC1 (GIPC PDZ domain containing family member 1)
- RNH1 (ribonuclease/angiogenin inhibitor 1)

Gene set: APEH
acylaminoacyl-peptide hydrolase. This gene encodes the enzyme acylpeptide hydrolase, which catalyzes the hydrolysis of the terminal acetylated amino acid preferentially from small acetylated peptides. The acetyl amino acid formed by this hydrolase is further processed to acetate and a free amino acid by an aminoacylase. This gene is located within the same region of chromosome 3 (3p21) as the aminoacylase gene, and deletions at this locus are also associated with a decrease in aminoacylase activity. The acylpeptide hydrolase is a homotetrameric protein of 300 kDa with each subunit consisting of 732 amino acid residues. It can play an important role in destroying oxidatively damaged proteins in living cells. Deletions of this gene locus are found in various types of carcinomas, including small cell lung carcinoma and renal cell carcinoma. [provided by RefSeq, Jul 2008] (NCBI Entrez Gene Database, 327)
